FCGR3B
Homo sapiens, Harmonizome dataset LINCS L1000 CMAP CRISPR Knockout Consensus Signatures

Fc fragment of IgG, low affinity IIIb, receptor (CD16b). The protein encoded by this gene is a low affinity receptor for the Fc region of gamma immunoglobulins (IgG). The encoded protein acts as a monomer and can bind either monomeric or aggregated IgG. This gene may function to capture immune complexes in the peripheral circulation. Several transcript variants encoding different isoforms have been found for this gene. A highly-similar gene encoding a related protein is also found on chromosome 1. [provided by RefSeq, Aug 2012] (NCBI Entrez Gene Database, 2215)

Link: https://ncbi.nlm.nih.gov/gene/2215
Set type: gene perturbation
Association: gene-gene associations by differential expression of gene A following perturbation of gene B
Measurement: gene expression by L1000 assay

Increased expression (249):
TXNDC9, NPTX2, EIF1AY, DHRS2, AMIGO2, KDM5D, SLC38A1, BST2, RPS4Y1, PEG10, MT1F, PAEP, DNAJC12, WT1, SERPINI1, QPCT, ALB, COL4A5, DDX3Y, MICAL2, ROBO1, LINC00623, SPON1, CBS, LEPROT,
LYPD1, VAMP8, SCNN1A, SERPINA1, EIF5B, GPM6B, BRD4, DLK1, CXCL13, CYP4B1, TSC22D1, FOLR1, PCSK1N, TRIB2, SEZ6L2, KYNU, SIRT3, AQP3, ETNK1, MAGEA3, MT1E, BTG3, SCG5, HAL, PDGFC,
ADAM28, GPC3, HCRT, TRAF4, DENND1B, SELENOP, BLTP2, MT1G, FBXO21, OBSL1, TOX, IFITM1, ARHGEF3, SOX13, ASNS, OSBPL10, FGFR3, CADM1, UCP2, TMEM45A, KRT18, SPRY4, TRPS1, LBH, MRPS2,
PRKD3, TACSTD2, SPINK1, SEMA4C, MT1H, AFP, DUSP5, COL18A1, DHRS11, EGR3, COL9A2, SLC20A1, RRAS2, ZMYND8, FAM117A, UVRAG, PICALM, PPM1B, MT1HL1, LY75, SLC7A1, FMR1, SLC30A1, RELB, SHTN1,
XCL1, NEDD9, CHST2, S100A2, HMGN3, BHLHE41, TMT1A, TRIB3, ITGA3, APLP2, GALNT3, FST, GULP1, DENND2B, H2AC6, FZD5, TNFSF10, SNAP23, GPC4, CAPRIN2, MOSPD1, FOSB, CLPX, GRAMD2B, SUPT6H,
AMMECR1, EGR2, APOC3, APOBEC3G, PPP1R15A, ITM2C, ESR1, MAN2A1, APOA1, FGG, CHFR, EMX2, TAPBP, AIM2, CDH2, BTG2, MICALL1, OLIG2, PPFIA1, RBM34, PBLD, PHLDA2, SLC7A8, SMARCA2, CREM,
ASS1, OCRL, UFM1, CHAC1, APOH, GAD1, PIP4K2C, COMMD8, ERMAP, ATXN1, INHBE, UPF2, SERPINA5, CSRP3, TFPI, TFAP2C, MIR22HG, SLC7A5, KLF10, ITPK1, TESK1, PAGE1, HNMT, MT1M, RAB20,
GPATCH8, KAT2B, SHROOM2, LAMB3, PLIN2, WNK1, BCAT2, FCHSD2, HEPH, STK17A, PDCD10, DDX42, HBZ, SMPD1, TADA2A, RAB6A, ALDH7A1, QPRT, TNS3, ID4, HTATIP2, GREB1, SOSTDC1, PSAT1, TPP1,
ALDH3B2, AGRN, SIK1, DCPH1, CDH1, PYROXD1, FGB, MT2A, MAP4K3, SEC14L1, TLN1, CTDSP2, MUC16, SEMA3C, UNC45A, LAPTM4B, YPEL5, GPI, SDC3, ZBTB10, KDM6B, KRT17, C1orf115, ATP2B1, WDR13,
SLC3A1, CCDC91, CD40, FCMR, BIRC2, SUCO, UROD, TOB1, PRKCZ, ORC1, PIGB, ISYNA1, COL4A6, IFIT1, NDNF, SGPL1, WDR26, ATP10D, GAB2, ASCL1, TCF21, NBR1, UGDH, PON2

Decreased expression (249):
FHL1, ACTA2, CEACAM6, PCNA, TFF1, CFD, FABP4, CEACAM5, TCN1, RGS5, SMC1A, PLA2G2A, XIC, CD163, ACTG2, MYBPC1, LTF, CENPE, CD14, DES, SOX9, DIPK1A, RRAGD, RARRES1, EFEMP1,
ITGA6, HEATR1, TFF3, IGLL1, CYTL1, LYZ, PMP22, SYNM, PDLIM3, LSM5, SLN, NID2, AGR2, NKX3-1, MGP, STATH, GLUL, RGS4, PLIN1, AUTS2, MYH11, MTUS1, RPIA, MYO1B, TAGLN,
TBC1D4, CRYAB, LGALS4, CD36, PLN, C1QA, FSTL1, GABRE, GPRC5A, TTN, FERMT2, C1QB, ACSL1, AKAP12, ZKSCAN1, KLHL41, KCTD12, ALDH1A3, MAB21L2, COCH, EPHB3, REEP1, SPARCL1, MFAP5, SRPX,
PRPH, CD93, PALLD, ATP1A2, VSIG4, ABHD2, SVIL, LCP1, THBS4, DHRS3, LAMA4, PUDP, APOLD1, TRIM16, TPM4, NUSAP1, GPX2, MYL2, SLC12A2, ADIPOQ, ADH1B, S100A9, TMEM47, LIPG, BSPRY,
MYL1, CASQ2, FPGS, MUC5B, PCLAF, MYOT, CNN1, VWF, ZBTB18, PSD3, PIP, NRN1, MTHFD1, COL6A3, CEL, OPHN1, CD82, PYCARD, PRR4, MAB21L1, ARHGEF6, GMDS, ENC1, CCNB1, COL15A1,
CALD1, DUOX2, OLFML2B, PTGIS, ABCA8, LYVE1, KLF2, PNMA2, GRK5, RET, SPTBN1, ENG, TCAP, KIF20A, NPY, GALNT12, TYMS, ELK3, CILP, NCK1, MTERF3, SRC, TPM2, AHNAK2, DMBT1,
DYRK3, SDC2, NPRL2, CDH5, PKIA, BIN1, MAFB, ALDH3A1, STAB1, PITX1, SERPINB2, HMGB2, LAT2, MARCO, RFC5, EFNB2, MAP7, AOPEP, FAR2, PLCB4, CTBP2, SORBS1, CRISP3, CKM, C3AR1,
CXCL12, EIF2S3, VPREB1, CYBB, HMGCS1, TLE1, NEFM, MAOA, ZNF91, LAIR1, MYH2, PDLIM5, SLC39A8, PALMD, NME4, BBOF1, DDR2, ACTN2, MUC5AC, MS4A4A, MN1, ITGA5, ISL1, BEX1, FUT2,
CCR1, CSGALNACT1, CD248, OLFML2A, SMAD3, ECM1, ASPM, IMPDH2, TIMM9, COX7A1, SAP30, B4GALT5, ALDH1A1, LILRB3, FAM171A1, ASPN, COQ8A, ARHGEF10, EML1, GIMAP4, ALDH3A2, HLA-DQA1, ZNF423, LAMB1, MFAP4,
PPP1R1A, ALCAM, SLC31A2, PLEK2, SFRP4, GABRP, SCD5, MACROH2A1, GSTP1, TSPYL5, TNNI1, NDRG2, LAPTM5, TSEN2, YTHDF1, LMOD1, OXA1L, TMEM230, PXDN, SNED1, HSPB8, IFRD2, GRN, AQP9
